ZNF385B
Homo sapiens, CM4AI KOLF21J CRISPRi Gene Perturbation Atlas, Harmonizome

Up-regulated genes (247):
CELA2A QRFP TRADD FRAT1 NEDD4L FCGR2A CA9 SCMH1 UGT1A8 CMTM4 ARL13A SYPL2 BCL2A1 RASSF3 KLK6 CLEC20A PDZD4 IL7R LYVE1 TGM6 CYBB CAPN14 PDCD1LG2 ST6GALNAC2 MAGIX
CAPN8 KAT6A IFNAR1 CD86 SRPK3 TMEM40 C20orf204 SMYD3 BHLHA15 NOBOX AHSG PTGER2 SCIN MUC16 KLHL33 GSTT2B PTGFR UBXN7 OIT3 FER SLC36A1 TBXA2R TBX15 AOPEP PON1
SPAAR OR6A2 OPRM1 RCL1 SBSN POTEJ C8orf89 TCAP CD53 FZD7 LAMB3 NEK1 KSR1 NPPA CIMIP2A USP28 SLC26A4 BSND KMT5A GOLGA7B CAPN6 RTN4IP1 MCM8 C1QTNF9B SHOX2
CRHR2 TUBB4A TEAD1 FER1L6 IL17B TEX13C LURAP1L SPINK1 TPPP3 DEFB106B HCRT FMO2 SERP1 SAPCD1 IMPG1 PRDM7 ZBTB25 KLRK1 SFXN3 NUDCD1 SLC5A9 DIO3 FXYD1 COX6A2 HTR3C
RBM12B ERFL FERRY3 FKBP10 EPX TAS2R19 MAJIN C4orf50 SGO1 OC90 MAG DNAAF1 DAO STYXL2 IDO2 APOH THSD7A SGMS1 OR14J1 HTR1A VCX3A VWA3B UBXN4 TMX2 SLC36A2
CD52 C10orf67 EPPIN GATA1 FCN3 SYNE3 ALPK2 HTD2 CX3CL1 PLA2G2A LONRF2 FAM177B AIPL1 LOXHD1 ZNF235 GINS1 CHRD ASCL1 IFI35 NACA2 GRHL3 B3GALT2 TEX29 CCL5 VDAC3
MROH5 EFCAB12 KBTBD8 MZT2A ARL6IP1 KCNE2 GOLGA8Q LAMP3 IL25 CDKN2B PARP15 ERAS C11orf16 MXRA5 OR5P3 BTBD19 TACR2 CDH1 ANK2 LRP8 TMC3 SLC35D3 GLYCTK ZPR1 MAGEB2
LMO3 HYAL4 GPR6 SLC30A9 PTPRQ GIPC3 TLE6 CNFN GAPDHS TAF7L ALKBH6 RASGRF1 SPMAP2L IGFL3 CD82 PI15 CCN3 AKR1C2 GAB3 MEF2A PUS7 MYH13 PLA2G10 ABCA4 DNAJC5G
ANKRD7 RGL3 NXF2B TREM2 IL2RA IL40 DLK1 RFPL3 MIXL1 SPINK6 CNTF NDRG1 SMPX LGR5 NSMAF ZNF843 CLCA1 ARGFX FGF14 UBE2NL NUP210 GOLGA8T CCDC87 GHRH GPR160
SGCG VPS11 PSMD5 DISP2 KRT82 RRAD LTB4R2 EDAR NUBPL NANP TTL IZUMO4 SSR4 HOPX PCDHGA12 RASA4 GHDC LRRC73 REELD1 PWWP2A H3-7 ACOX2
